Organism: Homo sapiens
Source: Enrichr library Sciplex Drug Perturbation Signatures 2025
Set type: genes differentially expressed after treatment with a drug or compound
Resource: https://jaspar.elixir.no/

Up-regulated or higher (500):
SMAD2 RCC2 BRD4 INTS3 MUSK RBM25 LSR KDM4B KDM1A HBG1 SPATS2L RBFOX2 CUL1 TLK1 MDK JARID2 SUCO ITCH SQSTM1 PCSK6 ZMIZ1 VPS35L KMT2C WASF2 ACTG1
FARP2 PPP4R2 UBN1 UBR2 USP24 AP3M1 SNU13 MBNL1 EXT2 BRIP1 AHCYL1 METTL5 ST3GAL5 ACTR3 EXPH5 PICALM NAP1L4 RPS3 UBAC1 PABPC1 LOC112694756 NUCKS1 CREM TOP2B PHF20
ZNF124 SRPK2 MAST4 SLC10A7 VWA8 USP4 SLC4A1 RPS6KC1 GLCCI1 ITGA5 ZC3HAV1 TUSC3 ZBTB20 NACA FBXL12 SKAP2 AHI1 BZW2 PTPRB RFX7 DNAJC7 KCNMB3 KAZN RREB1 TIMM50
SERPINB1 SFMBT2 RUSC2 BCAS2 SREBF2 NBAS ERI1 BHLHE40 NEU3 GLO1 HDAC1 WDHD1 PPP5C TNFAIP8 ZKSCAN1 DDX46 CHD7 STAMBP POTEF RPL4 AARS2 RPS11 KEL HSPA9 SEMA3C
RANBP2 ACADVL POLK EPC1 RCC1 SEPTIN6 PLEC TSHZ2 CNIH4 RAB2A PNKD AFF4 DNAJC1 CYTH3 RPL35A ATP6V0A1 STXBP5 FRMD3 MAP2K1 DDX17 SPAG9 MARK2 SIPA1L1 CWF19L2 SPG7
LONP2 CBL UBE2Q2 SLCO2B1 XKR3 MYO9B IST1 DYM RSRP1 THOC1 BCL7A NDUFAB1 PRKCI FAM222B RBM6 UBE2E1 BPTF PPP1R9B INTS10 NFIA SENP6 NUDCD3 SF3B2 RLF PLEKHA2
U2SURP KTN1 SRFBP1 NOP58 CENPX ESYT2 SAMD8 CASS4 PLD3 SNW1 LMAN1 PLIN3 ACSM3 TRIM44 IL6ST PSMB1 LIN28B CLCN3 HAUS2 CEP85L GATA3 NIBAN2 TECPR2 CALM2 MAGT1
SOS2 PRELID2 VPS72 SCMH1 GATA1 TOX4 RPS29 SCAF11 PA2G4 THUMPD2 TRAPPC12 GSE1 PRMT3 GLYR1 SERBP1 NCOA1 NPM1 CCSAP TMED8 ZCCHC14 CANX SOX6 RPLP1 MLXIP BMP2K
GALNTL6 SMYD3 FNBP1 ACTN4 RPN1 SRRM2 RUNX1 KIFBP CYSTM1 NPRL3 PRDX2 DENND5A SCAF8 KIAA1958 SNX4 R3HDM2 PRP4K WDR59 SATB2 SLC25A13 CMBL AVL9 COMMD7 TBK1 ASCC2
MLEC SEL1L NDRG1 RAD18 STYXL1 SLC6A8 ATP1A4 ANO6 KIDINS220 SERPINA2 SF3A3 SLC38A6 PURB GRB10 MRPS25 H1-2 ACSL3 CENPF ACLY GRB2 SULF2 ACD LITAF PTH2R TARS1
SHLD2 ITSN2 ATP5F1B RNF19A SNX9 SLC38A2 SCAMP4 VPS35 PKN1 UBE4A TIPARP REPS1 PRKRIP1 NBEAL1 BCL2L1 ZFPM2 CELF2 RPS24 SLC16A1 MINK1 HNRNPUL1 TRIP11 DOP1B ERAL1 TXNRD2
ANP32A OTUD4 TPM3 DCTN5 PIGU NFATC2 TESK2 BCAT1 SNX13 P4HA1 STAT3 RPL38 CLTC BMP1 DIDO1 PHF12 SGO2 MLH1 EIF5B CYRIB MCTP1 TMPO HMGA1 SPPL3 SPRED1
IGF2BP2 COX6C CBFB PRKCB RNF149 LAS1L TNRC6A MRTFA FTSJ3 ABHD2 WRNIP1 BCL2L13 GAPDH TTC27 WDR73 YIPF4 PDS5A BAZ1B TAC4 ANK3 PRPF40B CCS ZNF175 PIEZO1 BCAS3
CUL3 ST8SIA6 MAPK8 LRCH3 HEATR6 PCNT RPL15 NLRP1 PKM MFGE8 CCDC91 NOP56 SPOP CLNS1A TLN1 RHOH AKAP9 ARHGAP21 PRKAR2A JMJD1C APPBP2 FANCL ACBD3 MACROH2A1 UBE2L3
FAM20B ELF2 EYA3 MKLN1 PNISR GP6 TRIP12 TRIM56 MAPKAPK2 PPP2CB ZC3H13 PRDM15 GALNT5 CLCN6 SEPTIN7 CALR SNRPD3 PTBP2 ITGB5 CHD4 RPL14 FLNB IARS1 EIF3B PEX14
OSBP2 NCOA2 GCLC KCNMA1 SMARCC2 TAF1D ARHGAP35 RPL8 UGGT1 NOC2L APLP2 TAB1 SEC62 KDM6A PHF21A DHX32 GPATCH8 CTCFL DCP1A ZC3H7A CCNY PARD6B DPY19L4 LIMS1 SHPRH
UBE2K PIP4K2A NEDD4L CRPPA GANAB CST3 GFRA1 SH3BGRL3 ATG7 LMNA CREB5 DIAPH1 WDR37 ZMYND8 XPO1 ERC2 CD53 ZNF326 FDFT1 SS18 CD47 CDK19 PTK2 SUSD1 HMGCS1
AARS1 INTS7 ZNF846 MYADM ENO1 ANKRD11 GNPDA1 ABCC1 UBXN7 SLC2A3 EDF1 UBAC2 GMPR RPL27A GPR158 KYNU SLC35E2B TRPS1 HSP90AB1 NFAT5 CBFA2T3 UPF2 RNASE3 DLG1 MTHFR
RHOBTB3 MIER1 ETFA ANGPTL4 GLUL USP12 CDCP1 DST DCAKD EZR LDHD LNX1 MEF2C FNBP4 SINHCAF TSC1 RIOK3 APBA2 PXDN RPS8 CBFA2T2 PHACTR1 LMBRD1 ADCY8 CNTNAP2
ZBTB38 UBL4A H4C8 PRR14L FBXO31 PPM1E STAT5B CDC45 LNPEP TRPC1 CSDE1 SMYD4 RBM15 PRKN VWDE CNST KDM4C BSG PPP4R3A FAM120B DNAJC16 MFN2 LYPLA1 PPP3CB PTPRR

Down-regulated or lower (499):
AAK1, AATF, ABCA7, ABCC4, ABCC5, ABCF2, ABHD18, ABHD3, ABHD5, ABL1, ABO, ACACA, ACBD6, ACTR3B, ADAM17, ADAM9, ADAMTS3, ADGRB3, AFF1, AGAP1, AGFG1, AGK, AGO2, AGPAT4, AGPS,
AHCTF1, AHDC1, AIG1, AKAP11, AKIRIN1, ALDH1A2, ANAPC5, ANK1, ANKLE2, ANKRD13C, ANXA7, AP3B1, ARHGAP11A, ARHGAP11B, ARHGAP18, ARID2, ARL15, ARL6IP6, ASAP1, ASPM, ATAD5, ATF7IP2, ATXN3, BACH2, BAZ2B,
BBX, BICD1, BIRC6, BLTP1, BMPR1A, BMPR2, BRAF, BRD2, BSDC1, CALN1, CAMK2G, CAPZB, CARS1, CCND3, CCNL2, CD2AP, CD46, CDC14A, CDC27, CDC42SE2, CDC7, CDK12, CENPC, CEP128, CEP170,
CEP192, CFLAR, CHD1, CHD6, CLASP1, CLIC4, CLSPN, CMIP, COG5, CPEB1, CREB3L2, CRTC3, CSMD1, CSPP1, CTBP2, CTSC, DBF4B, DCP2, DDI2, DDX6, DENND1A, DENND4A, DENND4B, DEPDC1B, DGCR8,
DGKH, DHCR24, DIAPH3, DIP2A, DIP2B, DNAJC11, DSTYK, ECD, ECPAS, EDARADD, EEF1B2, EEF2K, EGLN1, EIF2AK3, EIF2B3, EIF2S3, EIF4E, EIF4G1, EIF4G3, ELOF1, ENOSF1, ENOX2, EPB41, EPB41L2, EPC2,
EPRS1, EPS15, ERBIN, ERI3, ERMAP, ETV1, EXOC4, FAF1, FAF2, FAM117A, FAM135A, FAM13A, FAM3C, FANCA, FASTKD1, FBXL13, FBXL20, FBXO34, FBXO42, FCHSD2, FDPS, FER, FERMT3, FGF13, FHIT,
FLNA, FNDC3B, FOXK1, FOXK2, FXN, FXYD5, FZR1, GAB2, GABRG3, GBE1, GEN1, GFPT1, GGA2, GGNBP2, GINM1, GIPR, GORASP2, GPBP1L1, GPCPD1, GPD2, GPHRA, GRAP2, GRIN2D, GRIPAP1, GSK3B,
GSPT1, GTF3C2, GTPBP10, H2AC6, HBZ, HCFC1, HDAC8, HDLBP, HEATR5B, HIC2, HIP1, HIPK2, HLCS, HMBOX1, HMGN1, HNRNPR, HOOK3, HOXB3, HP1BP3, HSDL2, IGF2BP1, IMMP1L, IMMP2L, INO80, IPO9,
ISG20L2, JADE1, KCTD20, KDM5A, KHDC1, KHDC4, KIF13A, KIF18B, KIFC3, KLHL8, KNL1, KPNA6, KRIT1, KRT8, LASP1, LBR, LDHA, LDLRAD3, LIN9, LMBR1, LRBA, LRCH1, LRIF1, LRIG1, LRP12,
LRRC8B, LRRFIP2, LTAP1, LYN, LYRM7, MAD1L1, MAML2, MAN1A1, MAN2A1, MAP3K4, MAP3K5, MAPK1, MAPKAP1, MARCHF3, MBD5, MBOAT2, MDN1, MED13L, MEIOB, MEIS2, MELK, METTL16, METTL8, MGAT5, MIB1,
MTHFD1L, MVD, MYB, MYO16, MYO1D, NAA25, NAE1, NCOA7, NF1, NOL10, NOL4L, NOSIP, NPEPPS, NQO2, NR6A1, NRDC, NRF1, NSMCE2, NUFIP2, NUMB, NUP155, NUP160, NUP188, NUP210, NUP43,
OGT, OPA3, ORAI2, ORC5, OSBPL3, OSBPL6, OXCT1, PACS1, PAFAH1B1, PAK1IP1, PANK3, PDE8A, PDIA3, PDSS2, PHAF1, PHTF2, PIBF1, PLCB1, PLCD1, PLCL1, PLEKHA5, PLIN4, PNKP, POLA1, POU2F1,
PPARD, PPIP5K2, PPM1H, PPP1R12A, PRIM2, PRKCA, PRKCSH, PRKDC, PRPF38B, PRPF8, PRR11, PRR16, PRRC2C, PSMC2, PSMD2, PTBP3, PTPN4, PTPN7, PTPRC, PTPRJ, QKI, RAB10, RAB11FIP1, RAB3GAP2, RAB8B,
RABGAP1L, RAD9A, RANBP1, RBBP4, RBBP8, RBL1, RBM20, RBM33, RBM41, RBSN, RDX, RERE, REV1, REV3L, RFX2, RHBDD2, RHOT1, RIPK1, RNASE1, RNF157, RNGTT, ROCK1, RPAP2, RPRD1A, RPS12,
RPS14, RPS18, RTF1, RUVBL2, RYBP, SAFB2, SAMD4A, SAMSN1, SASS6, SCAF4, SCAND3, SCARB1, SCFD1, SCFD2, SCN9A, SEC31A, SELENOF, SEMA3A, SEPTIN11, SESN1, SETD5, SETX, SF3B3, SIK2, SIK3,
SIPA1L3, SLC12A2, SLC20A2, SLC25A16, SLC25A17, SLC25A2, SLC25A21, SLC25A37, SLC2A13, SLC31A1, SMARCA2, SNAP29, SND1, SNX19, SOS1, SREK1, SRPK1, SRSF4, SS18L1, SSBP2, SSBP3, SSH2, ST3GAL2, ST3GAL3, ST6GAL1,
STAU1, STIL, STK24, STK40, STON2, STRBP, STX3, STX8, STXBP4, SUGP2, SUPT3H, SWI5, SYNJ2, TAF15, TAF2, TAF4, TANK, TBC1D14, TBC1D15, TBL1XR1, TCF12, TCF25, TET1, TFRC, THADA,
TICRR, TIMP1, TJP1, TMCC1, TMEM135, TMEM161B, TMEM181, TMEM184B, TMEM41B, TMOD1, TNIK, TNKS, TNPO3, TNRC18, TPGS2, TRA2A, TRAK1, TRIM4, TRPC4AP, TSPAN14, TTC3, TTLL10, TUT7, TXNL4A, TXNRD1,
UBA2, UBAP2, UBE2D2, UBE2D3, UBE2O, UBE2R2, UBE2V2, UBE3A, UBE3C, UBE4B, UBR1, UBR5, UCK2, UGGT2, UQCRH, USP15, USP32, USP34, USP39, USP47, VARS1, VMP1, VOPP1, VPS13A, VPS13B,
VPS29, VRK1, WNT5B, WRN, WTAP, XPO5, XPR1, XRCC1, XRCC5, YAF2, YARS1, YY1AP1, ZBTB11, ZCCHC10, ZDHHC14, ZDHHC20, ZDHHC9, ZFAND3, ZFR, ZNF280D, ZNF292, ZNF346, ZNF445, ZYG11A

Gene list: K562 WHI-P154 1ΜM 24H
